Organism: Homo sapiens
Source: Enrichr library LINCS L1000 Chem Pert
Set type: genes differentially expressed after treatment with a drug or compound
Resource: https://clue.io/

Up-regulated or higher (134):
ABR ADAMTS2 AHCYL2 AIMP1 AKAP10 AKAP8L AKR1C3 ALOX15 AMZ2 ANGEL2 ANXA2 AP1S1 AP1S2 APBB2 APOE AQP4 ARHGAP28 ARID1A ARL4C ASIP BAX BFSP2 BRCA2 BTN2A2 C5
CA12 CA4 CA5BP1 CACNA1D CALCRL CCDC144A CCKBR CCNA1 CCND1 CCND2 CD4 CDKN2A CDS2 CEP68 CEP72 CHRDL1 CIB2 CLCN7 CMPK1 COL18A1 COL1A1 COPS8 COPZ2 CORO1A CPNE3
CREG1 CRISP1 CRLF3 CRYGA CRYGC CSF2RA CTNNA1 CUL4B CYP2A6 CYP2E1 DAPK1 DBH DDX52 DGCR8 DHRS12 DKC1 DMTN DNAH3 DOCK2 DSG2 EMG1 ENSA EPOR EXOC7 EXOG
FBXL12 FBXO24 FOXC2 FZD4 GADD45A GNAI3 GNAS GNB5 GNL3L GOLGA1 GRM1 GTF2E2 GULP1 GYG2 GYPA HCG4 HDAC6 HES1 HOMER3 HSPH1 HTR5A IGFBP1 IGHM ISOC1 KIF18B
KIR3DL1 KIT LAMA3 MAP3K4 MELK MPIG6B MTERF3 NAXD NOTCH1 NR0B1 NREP OGFRL1 PAGR1 PGM1 PLS1 PRAMEF11 PROS1 PSEN1 PSMD9 PTK2B REX1BD RSU1 SKIC2 TAF7L TEDC2
TEF THAP12 TMEM97 TRAPPC3 UBE2C VCAM1 VWA7 ZNF451 ZNF586

Down-regulated or lower (81):
- ARL3 (ARF like GTPase 3)
- HLA-DMA (major histocompatibility complex, class II, DM alpha)
- APOBEC3G (apolipoprotein B mRNA editing enzyme catalytic subunit 3G)
- MTCL1 (microtubule crosslinking factor 1)
- ACTR2 (actin related protein 2)
- PRDX6 (peroxiredoxin 6)
- BRD3OS (BRD3 opposite strand)
- CLDN7 (claudin 7)
- AASDHPPT (aminoadipate-semialdehyde dehydrogenase-phosphopantetheinyl transferase)
- CCDC88A (coiled-coil and HOOK domain protein 88A)
- RBM15B (RNA binding motif protein 15B)
- TSPAN4 (tetraspanin 4)
- TMEM63A (transmembrane protein 63A)
- PUS7L (pseudouridine synthase 7 like)
- TMCO1 (transmembrane and coiled-coil domains 1)
- ASGR1 (asialoglycoprotein receptor 1)
- JMJD6 (jumonji domain containing 6, arginine demethylase and lysine hydroxylase)
- MAPKAPK2 (MAPK activated protein kinase 2)
- DCAF6 (DDB1 and CUL4 associated factor 6)
- BBIP1 (BBSome interacting protein 1)
- GABRP (gamma-aminobutyric acid type A receptor subunit pi)
- RPN1 (ribophorin I)
- BAHCC1 (BAH domain and coiled-coil containing 1)
- KIAA0509
- CASP3 (caspase 3)
- DPF2 (double PHD fingers 2)
- FXYD7 (FXYD domain containing ion transport regulator 7)
- ARIH2 (ariadne RBR E3 ubiquitin protein ligase 2)
- FOXG1 (forkhead box G1)
- ERAP1 (endoplasmic reticulum aminopeptidase 1)
- ACTR5 (actin related protein 5)
- LPGAT1 (lysophosphatidylglycerol acyltransferase 1)
- RUVBL1 (RuvB like AAA ATPase 1)
- ALX3 (ALX homeobox 3)
- H3C8 (H3 clustered histone 8)
- KIF14 (kinesin family member 14)
- SLF2 (SMC5/6 complex localization factor 2)
- RBKS (ribokinase)
- RBPMS (RNA binding protein, mRNA processing factor)
- ARHGAP26 (Rho GTPase activating protein 26)
- CDKN1C (cyclin dependent kinase inhibitor 1C)
- ELF5 (E74 like ETS transcription factor 5)
- DAXX (death domain associated protein)
- TRMT5 (tRNA methyltransferase 5)
- ARHGAP25 (Rho GTPase activating protein 25)
- TUBB6 (tubulin beta 6 class V)
- KNG1 (kininogen 1)
- GAPDH (glyceraldehyde-3-phosphate dehydrogenase)
- RERE (arginine-glutamic acid dipeptide repeats)
- PNMA2 (PNMA family member 2)
- STAT5B (signal transducer and activator of transcription 5B)
- DNAJA2 (DnaJ heat shock protein family (Hsp40) member A2)
- RECK (reversion inducing cysteine rich protein with kazal motifs)
- RFX5 (regulatory factor X5)
- PCM1 (pericentriolar material 1)
- DMAC2L (distal membrane arm assembly component 2 like)
- ATP6V1C1 (ATPase H+ transporting V1 subunit C1)
- PRR15L (proline rich 15 like)
- FGA (fibrinogen alpha chain)
- EXOSC4 (exosome component 4)
- HFE (homeostatic iron regulator)
- C2CD2 (C2 calcium dependent domain containing 2)
- CAMK2B (calcium/calmodulin dependent protein kinase II beta)
- BMP7 (bone morphogenetic protein 7)
- NUP133 (nucleoporin 133)
- CEP76 (centrosomal protein 76)
- DOCK6 (dedicator of cytokinesis 6)
- BHLHE40 (basic helix-loop-helix family member e40)
- HRH3 (histamine receptor H3)
- LYRM1 (LYR motif containing 1)
- GNPDA1 (glucosamine-6-phosphate deaminase 1)
- NUSAP1 (nucleolar and spindle associated protein 1)
- SH3BP5 (SH3 domain binding protein 5)
- CHPF2 (chondroitin polymerizing factor 2)
- ADCY9 (adenylate cyclase 9)
- NIPSNAP1 (nipsnap homolog 1)
- ELAVL1 (ELAV like RNA binding protein 1)
- DDX3X (DEAD-box helicase 3 X-linked)
- LRRC14 (leucine rich repeat containing 14)
- METRN (meteorin, glial cell differentiation regulator)
- PIGV (phosphatidylinositol glycan anchor biosynthesis class V)

Set: CPC003 PC3 6H-trichostatin a-10.0
